# BRD-A92826379_-666_MCF7_6.0_h_10.0_um

Organism: Homo sapiens
Source: Harmonizome dataset LINCS L1000 CMAP Signatures of Differentially Expressed Genes for Small Molecules
Set type: small molecule perturbation
Association: gene-small molecule associations by differential expression of gene following small molecule perturbation
Measurement: gene expression by L1000 assay

Increased expression (21):
WLS HYOU1 WARS1 SRGN RCAN2 CD24 FILIP1L COL1A2 AZGP1 SPON2 IDO1 MDFIC CPE 1060P11.3 CCN2 PELI1 GREM1 DIPK1A SLC38A1 SFRP1 COL5A2

Decreased expression (6):
CD44, CYP1B1, NR2F2, PTGES, SLC27A2, SYBU
